Organism: Homo sapiens
Source: Harmonizome dataset LINCS L1000 CMAP Chemical Perturbation Consensus Signatures
Set type: small molecule perturbation
Association: gene-small molecule associations by differential expression of gene following small molecule perturbation
Measurement: gene expression by L1000 assay

Increased expression (53):
TGFBR2 PALMD ANKEF1 PSMF1 BRCA1 LRPPRC HYAL2 PTGER4 SLC48A1 PDE2A CDH5 CYCS CXCL12 PDHA1 TIE1 SLC12A2 EMCN HOXB9 SH2B1 RMDN3 UPF3B ERG MBNL1 IKBKG FLAD1
ADGRL4 CCL8 MMRN2 ATG4A FGF13 PREPL CD46 DIAPH2 ENG PDE3B TMX2 PGCKA1 EPAS1 NGRN COBLL1 LANCL1 ALG3 EPCAM IL13RA1 RARRES1 RAPGEF3 CXCR4 MYLIP LSG1 MT2A
PSMD10 HBZ LILRB5

Decreased expression (108):
SRC, FRS2, TSHB, CDIP1, CAV3, SIRT3, RIC8A, LUZP2, NPPB, HSPB3, PDE6B, MYOM1, CSHL1, ST7L, GPR52, ZKSCAN7, ZNF132, CA12, MYO15A, CHRNA2, SERPINB10, OR2F1, NTNG1, SPACA1, PRKG2,
DTNA, FLNC, PKNOX2, PMM1, NEK11, KISS1, IL1RAPL2, ACTA1, TNK1, OR2H1, DNAH2, LHX3, TGFB3, KSR1, USP2, IL1A, GPR75, H2AP, TAS2R3, TAF5L, KCNN3, TCP10L, ENTREP2, ANXA6, TESPA1,
ITGB1BP2, MYBPH, MYO3A, CYP11A1, XIAP, MS4A5, LSAMP, CHFR, PTGDR2, CA7, TRAF3IP2, DFFA, ARHGEF38, PWP1, HPGD, PSG5, POPDC3, PRELID3A, OR10H3, NR1H4, TNNT1, SYNDIG1, NFATC1, KHDRBS2, ADCY2,
ADARB2, GPRC5D, CACNG5, CA3, PRDM11, RTN2, PPP2R3A, MASP1, SLN, MMP28, MAP3K1, CACNA1H, KCNQ2, TBL1Y, ID4, OVOL1, IREB2, KCND2, RND2, ZPBP, INSL3, CCKBR, OPRL1, MELTF, GH1,
HSD3B2, LINC00574, SPTLC1, PHKG1, WNT2B, PAPPA, C1orf105, SNHG14

Set: BRD-K09206831
